Gene set: CPC013 MCF7 6H-hy-10992-10.0
Species: Homo sapiens
Database: Enrichr library LINCS L1000 Chem Pert
Set type: genes differentially expressed after treatment with a drug or compound
Resource: https://clue.io/

Up-regulated or higher (79):
- ABI2 (abl interactor 2)
- ADCY9 (adenylate cyclase 9)
- AGK (acylglycerol kinase)
- AKR1A1 (aldo-keto reductase family 1 member A1)
- ALDH4A1 (aldehyde dehydrogenase 4 family member A1)
- ALG12 (ALG12 alpha-1,6-mannosyltransferase)
- ANAPC5 (anaphase promoting complex subunit 5)
- ANGPT2 (angiopoietin 2)
- APMAP (adipocyte plasma membrane associated protein)
- APOE (apolipoprotein E)
- APPBP2 (amyloid beta precursor protein binding protein 2)
- ARPP19 (cAMP regulated phosphoprotein 19)
- ATP2B1 (ATPase plasma membrane Ca2+ transporting 1)
- ATP2C1 (ATPase secretory pathway Ca2+ transporting 1)
- AURKA (aurora kinase A)
- BLTP1 (bridge-like lipid transfer protein family member 1)
- CACYBP (calcyclin binding protein)
- CARMIL1 (capping protein regulator and myosin 1 linker 1)
- CBFA2T2 (CBFA2/RUNX1 partner transcriptional co-repressor 2)
- CD163 (CD163 molecule)
- CDC42BPA (CDC42 binding protein kinase alpha)
- CDK10 (cyclin dependent kinase 10)
- CDKN2D (cyclin dependent kinase inhibitor 2D)
- CLPX (caseinolytic mitochondrial matrix peptidase chaperone subunit X)
- COCH (cochlin)
- COL1A1 (collagen type I alpha 1 chain)
- COPS8 (COP9 signalosome subunit 8)
- CYP2E1 (cytochrome P450 family 2 subfamily E member 1)
- DGCR6L (DiGeorge syndrome critical region gene 6 like)
- DHRS9 (dehydrogenase/reductase 9)
- DLGAP4 (DLG associated protein 4)
- DSG2 (desmoglein 2)
- ECEL1 (endothelin converting enzyme like 1)
- ENPP1 (ectonucleotide pyrophosphatase/phosphodiesterase 1)
- FBXO11 (F-box protein 11)
- GNG5 (G protein subunit gamma 5)
- GNL3L (G protein nucleolar 3 like)
- H2BC8 (H2B clustered histone 8)
- HBB (hemoglobin subunit beta)
- HBS1L (HBS1 like translational GTPase)
- HLA-DRA (major histocompatibility complex, class II, DR alpha)
- IGF2R (insulin like growth factor 2 receptor)
- IGFALS (insulin like growth factor binding protein acid labile subunit)
- IL22RA1 (interleukin 22 receptor subunit alpha 1)
- INTS9 (integrator complex subunit 9)
- ITIH4 (inter-alpha-trypsin inhibitor heavy chain 4)
- KCNK5 (potassium two pore domain channel subfamily K member 5)
- LDB2 (LIM domain binding 2)
- LRFN4 (leucine rich repeat and fibronectin type III domain containing 4)
- LRP3 (LDL receptor related protein 3)
- MAP2K2 (mitogen-activated protein kinase kinase 2)
- MARS1 (methionyl-tRNA synthetase 1)
- MEIS3P1 (Meis homeobox 3 pseudogene 1)
- MT1G (metallothionein 1G)
- MTMR7 (myotubularin related protein 7)
- NABP1 (nucleic acid binding protein 1)
- NAXD (NAD(P)HX dehydratase)
- NBR1 (NBR1 autophagy cargo receptor)
- NCR3 (natural cytotoxicity triggering receptor 3)
- NOTCH1 (notch receptor 1)
- NPM1 (nucleophosmin 1)
- NR1H2 (nuclear receptor subfamily 1 group H member 2)
- NRG1 (neuregulin 1)
- PDLIM2 (PDZ and LIM domain 2)
- PHC1 (polyhomeotic homolog 1)
- PIGF (phosphatidylinositol glycan anchor biosynthesis class F)
- PLPBP (pyridoxal phosphate binding protein)
- PNP (purine nucleoside phosphorylase)
- PPP6R1 (protein phosphatase 6 regulatory subunit 1)
- PROS1 (protein S)
- PXMP2 (peroxisomal membrane protein 2)
- RELB (RELB proto-oncogene, NF-kB subunit)
- RPN1 (ribophorin I)
- SNX6 (sorting nexin 6)
- TAF4 (TATA-box binding protein associated factor 4)
- TALDO1 (transaldolase 1)
- TANC2 (tetratricopeptide repeat, ankyrin repeat and coiled-coil containing 2)
- TMEM230 (transmembrane protein 230)
- ZNF821 (zinc finger protein 821)

Down-regulated or lower (51):
NIPSNAP2, CMKLR1, RNMT, RFC2, ACSBG1, TSPAN3, BAHD1, DENND3, UBE3C, CABIN1, BID, DEPDC1, DSCC1, ACRV1, HAND2, DOCK6, TMCO1, GABRQ, AFF1, TMEM267, HSPH1, NSD2, DNAJC4, DPP6, GPC4,
H3C11, FKBP4, CACNB2, CENPM, CALM1, DICER1, TIMM9, DLG1, MELK, ESRRA, DYNLL1, CDC27, ABHD2, EGFL6, ICAM3, ARSJ, POLD4, EPHA3, GFRA3, SLC19A4P, CAT, UBE2J1, KXD1, GIP, APBA2,
ADGRB1
